Organism: Homo sapiens
Source: Enrichr library LINCS L1000 Chem Pert
Set type: genes differentially expressed after treatment with a drug or compound
Resource: https://clue.io/

Up-regulated or higher (179):
IFNA14, NPAS1, TMEM97, TCF3, HSPH1, KLF9, ACTG1, DEPP1, ZZZ3, XRCC4, NPY, CINP, KANSL2, RAD50, MT1G, C2CD2L, A4GALT, CDV3, DAG1, TCF12, ZKSCAN4, ALPK1, TIMP2, DNAJC24, EPS15,
UBE2C, MAP2K2, NR4A1, NCR3, FUT9, EPHX2, NTRK1, SIGLEC8, PNP, GPR63, MTMR7, LMX1B, LSM14A, GRIP2, ATP5F1D, CDT1, ANO2, DOCK6, ANKRD12, INKA2, SZRD1, HUS1, PRKCI, KCNK1, ITGA2B,
AK2, KRAS, BCL10, MEIS3P1, ALDH3A1, KLHL26, MELK, TNFAIP8, KLK13, CAPN10, CCNA2, TAF1A, EI24, HERC6, IFT74, BNIP3, ZNF768, AOX1, LDHC, CHMP6, GPLD1, MARS1, CCND2, EDEM1, GBE1,
NRIP1, NBR1, NRL, LIMK2, MYO1F, KIAA0319L, CALU, KIF18B, ANO1, RASL10A, SPICE1, COX7C, BLTP2, IKZF1, PLIN3, ATP2B3, ECPAS, KHDRBS1, SDC1, OR2W1, PLCB3, GPER1, ITGBL1, WFDC8, IQGAP1,
CDKN2D, ODR4, CEP104, APMAP, P4HA2, COCH, APPBP2, TCF20, TAOK2, GABRG2, NPPB, H2BC8, CLN5, ARHGAP6, IGHM, C1orf116, C6orf62, PRL, HAVCR1, CPA2, LIMK1, DYRK1B, BCL7C, ARHGAP19, NTRK2,
RAB3GAP2, HCG4B, NUBP2, CIAO3, SLC17A7, NPAS2, MFNG, BCL11A, ASMTL, MEST, NRP1, DLGAP2, ETV2, CDC14B, INHBE, DACT1, NRXN2, PMEPA1, POU3F2, ARSD, LYRM1, WASHC3, PLEKHH3, AGL, HUNK,
GCFC2, KCNJ12, KRT10, PDLIM4, KIF3B, NRXN3, CLEC16A, PBX1, DECR2, NOX5, PRPF18, MRPL24, NR3C1, NR4A2, DPT, WASF3, HSPG2, ZZEF1, BICD2, ARHGDIA, CDH6, TANC2, TAF6, IER3, NOX4,
IGFBP6, DTNA, PRNP, PVR

Down-regulated or lower (132):
ABCA2, ACTR1A, ADGRV1, ADH5, AFF1, AKR1C1, ALOX5, ANKRD12, APOC4, APOE, ARHGAP26, ASF1A, ASGR2, ATP1B2, ATP6V0E1, ATP8A1, ATXN7L1, AURKA, BBS10, BCR, BEX4, BFAR, BRD7, BTC, BUB1,
C6orf47, CACFD1, CACNG4, CACNG5, CACYBP, CALM1, CAMSAP1, CAPNS1, CASKIN2, CCL5, CD81, CDC20, CDH2, CDX4, CEACAM5, CEACAM6, CEP97, CLCNKB, CLDN18, CLINT1, CLN3, CNOT7, CNR1, COASY, COL19A1,
CPM, CROCC, CSHL1, CTR9, CUL4B, CYB5B, CYP1A1, CYTL1, DCAF6, DCC, DDR1, DLEC1, DLG3, DMP1, DOK2, DOK4, DUSP22, DYNC2LI1, DYRK1B, EDA, EGLN2, EGOT, EHMT1, EIF5B, EML3,
EP300, ERVMER34-1, ESRRA, FAM120A, FGA, FGFR2, FNDC3A, FOXG1, GHR, GJB5, GOLGB1, GRN, GTF2H5, GUF1, GYPA, HLA-DQB2, HMBS, HPCAL4, ICAM3, INF2, ITFG2, JUN, KHSRP, KPLCE, LRRC15,
MAGOHB, MAMLD1, MFSD1, MIR9-1HG, MNAT1, MUC1, NHLRC2, NPRL2, NRIP1, NTRK2, PAK4, PNLIPRP2, PPAT, PSTPIP1, RACK1, RTL10, SCAND1, SH3BP5, SLC25A16, STXBP2, TBL1Y, TBP, TMED10, TMEM258, TXNL4B,
UBE2J1, USP14, WDR83OS, YJU2, ZNHIT2, ZSCAN5A, ZSWIM1

Set: CPC017 ASC 24H-er 27319 maleate-10.0
